Organism: Homo sapiens
Source: Enrichr library RNAseq Automatic GEO Signatures Human
Set type: genes differentially expressed between conditions of a GEO RNA-seq study

Up-regulated or higher (250):
ABCB10, ABR, AC013461.1, ACAP3, ACBD5, ACSS2, ADAMTSL5, ADCY9, AKAP1, AKR1B10, AKR1C1, AKR1D1, ALDH3A2, ALDH3B1, ALS2CL, ANKRD12, ANKRD40, ANKRD9, ANXA4, ARHGAP21, ARHGAP35, ARHGEF10, ARID5A, ARL6IP5, ARL6IP6,
BCOR, BLTP1, BRD10, BTBD6, C1orf21, CAMK2D, CCNG2, CD79B, CDKN2D, CEBPG, CFLAR, CIROZ, CLIP1, CNNM4, CPEB2, CRAT, CREG2, CSPG4, CTDSP1, CYTH1, DBNDD2, DENND2C, DENND4C, DENND5B, DEPP1,
DIAPH1, DIP2A, DIXDC1, DNAJC21, DUSP16, DUSP8, DVL1, DYSF, EFHD2, EGLN1, ELF1, ELF4, EMP3, ENO1P4, ESYT2, EVA1C, EZR, FADS1, FAM20C, FAM47E-STBD1, FAXDC2, FBXL17, FBXL8, FCHO2, FOXJ2,
FOXN3, FYCO1, GBE1, GIT1, GLUL, GPX3, GSR, GTPBP2, HABP4, HDAC5, HDAC9, HECA, HECW2, HMGB2, HSD17B7, HSF4, HSPB1, HSPB7, IL2RG, INPP5A, INSIG1, INSR, IRF6, JMY, JOSD1,
JUND, KDSR, KIAA0232, KIFC2, KLF13, KLF2, KLF4, KLF6, KLF7, KRAS, KREMEN1, L1CAM, LDLR, LNPEP, LRRC14B, LSS, MADD, MAFG, MAP4, MAZ, MEF2A, MEF2D, MGST3, MINDY1, MKNK2,
MOB2, MRGPRF, MROH1, MTCL2, MTHFR, MTSS1, MVD, MYH7B, NBEAL2, NFE2L1, NFIL3, NGEF, NHLRC3, NQO1, NR3C1, NR4A1, NRAP, NTAN1, NTN4, NUDT8, ORAI3, PANK1, PCK2, PCMTD1, PCYT2,
PDE4B, PEG10, PELI2, PHLDA3, PIGQ, PIKFYVE, PITPNM2, PKD1, PLCD1, PLEC, PLEKHO1, PLP2, POU6F1, PPARA, PPM1A, PPP1R27, PPP2R5A, PROB1, PTPRU, R3HDM2, RAB11FIP5, RALGPS2, RAP1A, RAP2A, RARG,
RASGEF1B, RASGEF1C, RASSF8, RBM33, RHOA, RHOB, RNF187, RNF19A, RNPEPL1, ROCK2, RORA, RP11-5A19.5, RP5-1187M17.10, RUBCN, RXRA, S100A13, SAMD8, SAP30L, SCN4A, SEMA3B, SEPTIN10, SESTD1, SLC1A4, SLC43A2, SLC44A2,
SLC4A11, SLC7A11, SLC9A3, SLK, SMARCA2, SNED1, SNTA1, SNX21, SOCS7, SORBS1, SPAG9, SPSB3, SQLE, SRPK3, STARD9, STAT5A, STBD1, STIM1, STK24, STRN, SUN1, SYNE2, TCEA3, TCEAL7, THRA,
TLE1, TMBIM1, TMEM43, TMEM97, TMX4, TNS3, TOB1, TOPBP1, TSC22D1, TSC22D3, TTBK2, USP24, VLDLR, VPS13C, VSTM2L, WDR81, WIPI1, XKR8, YWHAH, ZC3H12C, ZER1, ZFYVE21, ZNF33A, ZNF703, ZRANB1

Down-regulated or lower (250):
FARSB, TIMM23, DUSP14, ZNF542P, FAM234B, COL4A5, RP11-345J4.5, ARL4A, EIF4A1, SLC16A1, CD34, VASH1, TAGLN, AQP1, SLC4A3, ARPC4, GNG2, AMMECR1, ZNF462, RBM4, MRPL19, ACVR2A, SYTL4, IGFBP3, CCDC86,
DCAF13, ITPR2, MYEF2, C2CD3, CELSR1, LIMA1, INHBA, SNRPD1, TMX2, RAB15, CDH11, SERPINH1, HPS5, ADGRG6, SERTAD4, PLEKHA6, FKBP14, EBNA1BP2, LRP2, SF3B6, ACOX3, NACC1, PLEKHG2, AHSA1, PFDN6,
NME1, GTF2A2, NAV3, AGO1, RAET1E, SLIRP, ERC2, MTG1, ATAT1, FRMD6, CCT3, MRPS12, NHSL1, TFDP2, DDX49, TAS1R1, YEATS2, AC004057.1, YARS2, HARS1, JMJD4, SEPTIN8, ABCA8, MAP2K3, SKP2,
AHCY, PSMA3, PPME1, GPX1, GOSR2, ALDH18A1, M6PR, BCR, SORD, MYCBP, PMPCA, SCN3A, UBE2N, DFFA, CNPY2, UBE2V1, HSF2BP, SLC6A17, NOP58, KLHL9, LRATD1, PAK5, NOLC1, POLR2F, PRICKLE2,
NKX3-2, MYO1B, RIOK2, LRCH2, INTU, SPRED2, CCN2, DYNLL1, WDR77, CCR5, ATP7B, PGAM1, PDLIM4, GSG1, ZSCAN2, NEMF, ADAM19, ZNF513, GFM2, EARS2, TSLIG3A, APEX1, VDR, GCDH, ACAD9,
PNO1, CAVIN2, EXOSC4, NUP93, PFDN2, ARMCX2, SF3A3, EIF5A, MMP19, ATIC, SCAF11, MRE11, ACOT7, GGCT, ITGA5, NIPSNAP1, COPRS, UXS1, ADISSP, MID1, MARCKS, NTM, SORBS2, CDC123, TSPAN6,
NCBP2, FSTL1, GASK1B, CEMIP, PYCR3, FARSA, COA4, RMND1, SERPINB7, DPH2, VPS37B, TP53, PIP5K1A, RIOX2, HUNK, SRPX2, ABCD1, EIPR1, DDX20, ACTN1, FXN, HDAC2, SLC16A4, RAN, SCFD2,
DESI2, FSHR, PCDH7, TEX10, PTPRQ, EPHA2, GTF2H1, ZNF772, HIVEP3, ALS2, APRT, FAM216A, CHST2, NFASC, PRMT5, NOC2L, PCBP4, RBM28, TRIM5, PRR7, KISS1, WDR3, WDR12, BRSK1, KCTD17,
RPL22L1, PSMB3, TMEM106C, RRP9, NIFK, PAICS, RASSF3, PLPPR2, CD82, SEMA3F, ARNT2, ANKRD34A, CCT4, SYT8, CTPS1, TMEM132A, SSB, RNF121, IPO4, MCF2, PTPN1, RRS1, KCNE5, C1QBP, MYBBP1A,
SRPRB, MARCKSL1, NOP16, CAPZA1, MSTN, LAP3, THSD1, AARD, NOL9, DEK, TIGAR, NOL6, NUDT11, SLC25A20, BEX3, GLRX, CFAP157, PARP1, STUM, CALD1, ZYX, SNRPE, NPM3, REEP2, PSMC4

Set: Transcriptome Statin-Treated Primary Myotubes GSE107998 1
Study: GSE107998
